BRD-K48749255
Homo sapiens, Harmonizome dataset LINCS L1000 CMAP Chemical Perturbation Consensus Signatures

Set type: small molecule perturbation
Association: gene-small molecule associations by differential expression of gene following small molecule perturbation
Measurement: gene expression by L1000 assay

Increased expression (278):
POR, RALY, TIMP1, PEX16, WNT11, RAC3, INO80B, GPS1, H2AC14, H2AC13, RHOC, TYMP, SNTA1, MAP3K12, CHPF2, ARF5, ZNF428, MAPK3, HMX1, PSPN, C1orf35, MZT2A, NSMF, MGP, LMX1B,
ABCB8, MATN4, FBXO2, TAFAZZIN, RPS6KB2, CEP131, PDCD1, BCL7C, ZNF771, TIMP2, TSSC4, TPSD1, WDR13, LYPLA2, AAAS, AMH, ADRA2C, TAOK2, SLC16A8, EMP3, UNC93B1, CD151, CHPF, DLX6, CHRNB2,
BAG1, CUEDC2, GPC1, NINJ1, GGT5, WDR46, EMD, MXD4, SGTA, ARL6IP4, FBXL15, A4GALT, ZNF787, PLP2, NUDT18, MVP, PLPPR3, EVA1B, RRP1, BLTP2, ERCC2, PLD2, MMP15, MFAP2, SLC12A4,
SEC14L2, P3H3, MAP4K2, PPP4C, NAA10, DEFA6, LIMK1, ADRM1, PITPNM1, CFAP410, DPM2, XRCC1, ABCD1, AP1B1, CACNA1F, VWF, PRICKLE3, CLSTN3, PODXL2, GPR162, SLC7A10, MATN1, NTN3, OBSCN, PTMS,
GRM4, CDK16, PMVK, RNF126, TINAGL1, ASPSCR1, ECH1, CCDC40, GTF2H4, LTBP4, HYI, PTDSS2, SNX17, FES, COL9A3, DGKQ, INPP5J, CORO1B, CIB1, GMIP, OSBPL7, EFNA4, FLOT2, PFDN6, SDC4,
KCTD17, DTNB, H2AC18, HDAC11, SEMA6B, PQBP1, ATAD3A, OGFR, PDE6G, EEF1A2, PAX7, RRP9, AGER, SH3GL1, AP2A2, AZGP1, KDELR1, PITX3, GJA3, H1-10, ZNF785, ABCA3, RAB4B, CD9, TMEM121,
ASB13, FASTKD4, OGDH, PSMD13, TRPC4AP, CAMK1, SPTB, TRPC2, NOC4L, MDK, SLC35H1, CASS4, UNC119, HNRNPUL2, POMC, MPPED1, LYL1, CLTB, TRAPPC9, SMARCB1, LMF2, LFNG, OXLD1, AVPR1A, NRBP1,
ERI3, TRPV4, FAM215A, DOC2B, PRPF31, TSR2, BARX2, GSTP1, CLEC10A, GNB2, SLC6A7, ICOSLG, EPN1, CHMP6, PSTPIP1, EVX1, ARHGDIA, STX10, NECTIN2, EIF2B4, SIT1, NUCB1, TXNRD2, ESPN, S1PR4,
AGPAT2, ASIC4, PRSS22, DUOX1, SLC52A1, SPI1, CCL2, TRAF4, C1QL1, ZNF385D, MRPS34, BRMS1, YIPF2, ELMO3, MNMIP1, CST3, NKAIN1, FAM3A, UBXN1, NBR2, NEUROG3, AP5Z1, CLCN7, UBTD1, LRP3,
CPLANE2, PRDM12, MT1HL1, GPR37L1, TRMT2A, HIF1AN, KDM4B, PRDM8, FAM182A, ATN1, BCKDHA, BCAS4, REM1, SNN, ACADS, WNT6, LAGE3, MED9, GJA8, ADRA2B, SIX5, SLC2A11, TELO2, PTPA, FKBP10,
DDX56, ZDHHC24, FLNA, LIMD2, TMEM161A, POLL, CNTFR, CYP27A1, MXD3, GCK, GNL1, RNF121, TCOF1, HCFC1R1, ACTR1B, CLPTM1, PEX2, SLC38A12, SIPA1, ZNF205, MAD1L1, MAGED2, DOK3, SAMD14, SFXN3,
DDX49, GPR137, SMPD2

Decreased expression (238):
SGMS1, TOGARAM1, ZZZ3, DHX15, UBE3A, AP5M1, APC, USP32P2, PPM1B, PCNX4, TMED7, IBTK, PPIP5K2, SKIC3, STK38L, ARGLU1, MORF4L1, SOS2, CDYL, GALK2, RAD17, RTRAF, GLS, PAPOLA, VPS13A,
RAD21, DBT, N4BP1, YTHDC2, SAYSD1, DPP8, UBXN2B, PAWR, NCKAP1, CSNK1G3, STAT1, SLC25A17, KRIT1, RNF111, KLHL20, TRAPPC11, DTWD1, NEMF, ATP11B, OTUD4, LTN1, DMXL1, RDH11, PPWD1, ATP8A1,
PUM2, NARS1, EXD2, MTMR9, RGS7, MACIR, APOOL, SESN1, MGAT2, PANK3, RAB3GAP1, ATP2B1, CASD1, MINDY2, STXBP3, TAF1A, FBXO28, LRRC2, SCN3A, SLC38A2, SLC25A46, ROR1, KCNN2, MCF2, MAP4K5,
TAB2, RFC1, ODR4, ZNF223, ALG13, NAA50, USP1, PRPF38B, ZFYVE26, RB1CC1, RAP1A, ZBTB1, BCHE, MAPK1IP1L, HMG20A, EDRF1, ATG2B, CILK1, CHRM3, TMEM184C, PPP1R12A, HIPK1, CEP15, RAB11FIP2, TAF2,
ACADSB, MEX3C, PWAR5, DMTF1, DSG2, ECHDC1, UBP1, USP25, NGLY1, SRSF11, SLC35A5, DPYD, SLTM, ACBD3, ESRRG, MINDY3, USP33, ZFR, SMC4, DUT, PPP2R5C, LGR4, EFCAB14, GOLPH3, RECK,
SEC23B, RAB23, RTF1, RNF11, ATP5F1A, RASAL2, UQCRB, E2F8, UPF2, NEK4, CCNT2, UBA2, CRHBP, SPAG16, MANEA, GATA6, CTH, NEK7, NPTN, SPG11, SECISBP2L, BBS7, STRN3, C5orf22, COIL,
LRRC8D, SUPT7L, COBLL1, CLDN1, YTHDC1, THUMPD1, SMC2, RRM2, PGM3, CLCC1, USP6NL, VPS13C, L2HGDH, BMP2K, ALKBH1, GREM1, USP8, DAAM1, RASA1, ZNF235, TRPC4, ARHGAP5, ACTR2, PNISR, SMAD5,
RABL3, MFAP1, RIOK2, BET1, RNF6, SEC24D, ZNF112, ZNF280D, MON2, CLK4, SNHG14, RECQL, MYO9A, INTS7, STIL, EMC2, RNGTT, RAPGEF2, CSTF3, LPIN2, ATMIN, ARID4A, DERL1, PLXNC1, CEP135,
ZDHHC17, MAP2K4, XPO1, ZNF45, CD200, ADI1, STAM2, ATM, SLC12A1, HIVEP1, NAA16, HIF1A, SMAD4, CLINT1, CLDN16, INTS13, SPAG1, ZNF177, ISCA1, EPB41L4B, TVP23B, ZNF140, WDHD1, BNIP2, LONP2,
EIF3M, S100PBP, SMCHD1, TNFSF13B, AGGF1, SH3YL1, PIGB, NR3C2, RSRP1, LARS1, APPL1, CRISP3, PCMTD2
